PLOD1
Homo sapiens, Harmonizome dataset LINCS L1000 CMAP CRISPR Knockout Consensus Signatures

procollagen-lysine, 2-oxoglutarate 5-dioxygenase 1. Lysyl hydroxylase is a membrane-bound homodimeric protein localized to the cisternae of the endoplasmic reticulum. The enzyme (cofactors iron and ascorbate) catalyzes the hydroxylation of lysyl residues in collagen-like peptides. The resultant hydroxylysyl groups are attachment sites for carbohydrates in collagen and thus are critical for the stability of intermolecular crosslinks. Some patients with Ehlers-Danlos syndrome type VI have deficiencies in lysyl hydroxylase activity. [provided by RefSeq, Jul 2008] (NCBI Entrez Gene Database, 5351)

Link: https://ncbi.nlm.nih.gov/gene/5351
Set type: gene perturbation
Association: gene-gene associations by differential expression of gene A following perturbation of gene B
Measurement: gene expression by L1000 assay

Increased expression (250):
CA2, PCNA, PCLAF, XPO7, ELANE, PLN, ACKR3, SLC16A1, CXCL12, MFAP5, TPM2, LSM5, FBN1, CCP110, DAPK1, LOX, SLC4A4, HLA-DQA1, SRSF1, MTHFD1, LGALS4, MTUS1, PTGIS, F2R, SLC39A14,
COXFA4L2, NUSAP1, CHEK1, COQ8A, RCAN2, INSR, CLC, CALD1, SPARC, TACC1, ACTA2, OXA1L, IRAK3, COL15A1, GUCY2C, MDFIC, FAR2, KIF14, RASSF2, TAGLN, PHACTR2, MCM4, CA9, ADH1C, STOM,
MYB, RGS5, ACVR1B, RNASE2, PNMA2, MS4A3, DHFR, MAPRE2, MAB21L2, RAPGEF5, PDGFD, RUNX1, GNAQ, TLR4, TMEM47, SLC27A2, MCM6, TYMS, CLNS1A, CTSG, HACD3, HOXB2, AKR1B10, MCM2, MPO,
RNASE3, ELP1, CD93, LIG1, MECOM, DNAJA3, TMCC1, PRC1, S100A8, TFDP1, PLEKHA1, S100A7, IDH2, COL3A1, ENPP2, ADAMTS5, DUT, MLEC, COX7A1, GREM1, DMD, OIP5, MN1, PRKDC, HNRNPA3,
FKBP5, CAB39, AGPAT5, THBS2, DPYD, MYBL2, GPX2, IFRD2, CLCA4, SDC2, FOXN3, CHD9, SPRR1B, PRKCQ, CFH, ACAT2, ARNT2, UNG, HPRT1, PLPBP, PRMT2, S100A9, COL5A1, EXOC5, LMO2,
MAP7, PRTN3, RAB4A, DDX21, ATAD2, GAB2, FGFR3, ASAP1, PLSCR4, FGL2, IARS2, SNX5, PCSK5, CLIC5, NUDT21, DLAT, TCF4, TMEM204, SERPINB3, RECK, PCNT, CELF2, CRIP2, ID2, KIF1B,
AZU1, NCAPD2, ARHGAP32, PTGER4, AKAP1, ZNF106, PLA2G2A, NHERF1, FNBP1, SLC31A2, MEF2C, CDH13, FHL1, NELL1, EEF1A2, ZNF395, MKI67, CBX1, RRM1, EGLN3, TCP1, CALML4, SLC12A2, STAG1, HOXA5,
ODAM, ADAM28, SCD, LRIG1, HEG1, DEFB1, TFRC, EMX2, DRAM1, DPYSL2, MCM5, C1RL, CEMIP, ACTN1, MLXIP, B3GNT2, FABP1, CMAHP, TMEM45A, RPS6KA5, LY6D, SGK1, AOX1, TUBA4A, EIF4B,
MBD1, H2AZ2, DPP8, GOLM1, GOLGA8A, KLF4, ANP32E, LYZ, PDZD8, ALDH18A1, GPI, NREP, HOXB6, DSC2, TYRP1, CXCL14, LIMCH1, RBMS1, NASP, GRAMD2B, DDX1, ACTB, RIDA, MSH2, KIF20A,
CEACAM6, DOK5, LAPTM4B, CERS6, LMAN1, CXCL9, ME2, DSE, ASPN, MINDY2, THY1, ITSN1, GABRE, SHMT1, ADAMTSL3, IMPA2, RASA4, SUMO3, UGT2B17, TMOD3, SAP30, USP34, FANCG, LAIR1, TEX2

Decreased expression (248):
KRT19, IFI6, TFPI2, PTN, TACSTD2, MMP7, MDK, DNAJC12, H2BC12, ISG15, KRT15, MAGEA3, G0S2, MLPH, H2AC6, TSPAN13, STEAP1, PEG10, APOD, ASNS, CHAC1, TUBB2A, PENK, IFI27, CHIC2,
AZGP1, TM4SF1, MSMB, CDH1, PDGFC, STK10, GPM6B, DDIT3, SIRT3, IFIT1, QPCT, DLK1, H2BC5, CLDN4, POLR2D, SAT1, VAMP8, STC2, PCP4, NEFH, PXDC1, ACP3, IGF2BP3, CD9, CXCL8,
TUBB2B, WIF1, DHRS2, KRT14, ISG20, NRIP3, GRIA2, KCNJ16, MLF1, ASS1, KYNU, PAEP, SERPINA1, CRISPLD2, IGFBP4, PHLDA2, CYP4B1, LRP4, ALAS2, ATF3, UBE2L6, MAGEA12, DRAP1, SCUBE2, RIT1,
GPR137B, MCUR1, NEU1, ZNF586, IFI35, TBX3, PJA1, MT1X, TBC1D9, IFIT2, NAV3, VTCN1, ZSCAN18, ERP29, STK26, SMS, CXCL13, GABRP, ACP5, CSRP1, VEGFA, KRT18, CYP1B1, KLF10, PLAAT1,
MAGEA1, GADD45A, GDF15, TMEM158, BLVRB, TAX1BP3, SMURF2, KLK2, WDR45, MATN2, NR0B1, PTP4A1, MX1, NAMPT, NBL1, BIRC2, EFHD2, SRPX, S100A11, GREB1, TPSAB1, SERPINA3, CPB1, PAGE4, MAP4K4,
YPEL5, LGALS3, NEBL, GAPDH, PAX5, KLHL24, DUSP2, CHI3L2, SSX1, NPY1R, PTGDS, KHNYN, RAMP1, ELF5, HMOX1, ARG2, CLIC1, OAS1, TSC22D1, BPGM, DKK1, RHOC, CCL20, AGR2, MT1M,
ESR1, NPC2, H2AC8, GPRC5A, KLK3, MYBL1, CDKN2A, CTH, KRT7, MET, USP18, AGA, CREM, IRF9, R3HDM4, ENPP1, UPK1A, CCNG2, TIMP1, NXT2, TMEM106B, UPP1, EHD1, PMAIP1, FLRT3,
SMAD3, MAD1L1, PCSK1, IL6, CHMP4A, PPBP, MME, SGPL1, PNKP, SORD, TGM2, HBZ, BASP1, ARHGAP29, IL7R, IER5, INSL3, GLRX, BCL2A1, TUT7, MRPS2, FOXA1, GALC, ARMCX6, SPON2,
SIDT2, NOTCH2NLA, ZNF226, MMP9, LEF1, GSDME, CA10, TIPARP, MS4A1, GNG11, EGR1, NXN, MMP19, EFNB2, TRAF4, STX8, XYLT1, PLEKHF2, GPR17, AP2B1, KDM5A, SFRP1, CD79A, PARP12, SOCS3,
PRR7, MAGEB2, FXYD3, OFD1, SLC16A6, TTC39A, PRSS8, PDLIM4, SERTAD3, CHRDL1, CEP15, GULP1, LSP1, MARCKSL1, TAPBP, BANP, SEMA5A, IFT20, KIN, GMPR, ARF3, VPREB3, MAGED2
